Organism: Mus musculus
Source: Enrichr library RummaGEO DrugPerturbations 2025
Set type: genes differentially expressed after treatment with a drug or compound
Resource: https://rummageo.com/

Up-regulated or higher (207):
A4galt, Aadac, Ablim1, Ahnak2, Akirin2, Angpt4, Ankrd1, Anpep, Anxa4, Arfip1, Arhgdig, Arl6ip5, Armh4, Arpp21, Atat1, Atosb, Atp13a4, Atp6v1a, Axl, Bbc3, C1qb, Ccn2, Cd276, Cd74, Cdkn1a,
Cep164, Cfap73, Chd9, Chrna1, Chrnd, Cilp, Col8a1, Cpne2, Cpxm1, Crip3, Dclk1, Dctn5, Ddb1, Dnase2a, Dock3, Dok2, Dppa5a, Dusp5, Eda2r, Egln3, Egr2, Ehd4, Eid1, Emp2, Enah,
Erbb2, F7, Fam171b, Fat1, Fcer1g, Fign, Frem2, Frmd8, Fst, Fut7, Gan, Gas6, Gbx2, Gdi1, Gjd4, Gng13, H3-3B, HLA-DQA1, Hmox1, Ifi30, Il20rb, Ism1, Itih2, Ivl, Katnal2,
Klf6, Krt18, Krt28, Krt8, Krt80, L3mbtl1, Lgals3, Lgmn, Lhfpl1, Lipg, Lix1l, Lpar1, Ly6g6f, Maml3, Map1a, Mast3, Me2, Mesp2, Mmp12, Mt3, Mt4, Mtnr1b, Mustn1, Mvp, Mxra8,
Myh3, Myh8, Myl4, Myog, Nab2, Nanos1, Ncam1, Ncf2, Ncs1, Nfam1, Nfatc2, Nfkb2, Nfkbie, Nhsl3, Niban2, Nras, Nuak2, Nup93, Olfm1, Olr1, Or8i2, Osbpl3, Otulinl, P3h1, Pcsk5,
Pdcd1lg2, Pdia3, Pgap6, Phlda1, Pkhd1, Plet1, Plp2, Plxnb2, Pon2, Prmt2, Prune2, Tep1, Ptprd, Ptpre, Ptrh1, Qsox1, Rab11fip5, Rab13, Rab31, Rab33a, Raph1, Rassf7, Rbbp4, Rdh11, Relb,
Rexo2, Rgs10, Rgs11, Rin1, Rpl3, Rrad, Runx1, S1pr2, Sack1g, Sema4b, Septin9, Sh2d4a, Slc30a3, Slc39a6, Slc49a3, Slc7a5, Slc9a9, Slc9b2, Sln, Smarca1, Smc1b, Sntg1, Sox11, Spink1, Spink5,
Srrm4, Srsf6, Srxn1, Tac2, Tal2, Tanc1, Tbxas1, Tead4, Tlr2, Tmbim1, Tmem158, Tmem176a, Tmem176b, Tnnt2, Tor3a, Trpm2, Tsc22d1, Tspan10, Tssk4, Ttc9, Ttll12, Tubb6, Uck2, Ucp2, Ugt3a1,
Uroc1, Vangl1, Vgf, Zfp185, Zfp385b, Zmynd12, Zmynd8

Down-regulated or lower (177):
Aars2, Abcb10, Abcb8, Acta1, Acta2, Adgrl1, Adi1, Adss1, Agpat1, Aimp2, Aldh4a1, Ank1, Ankrd23, Ankrd40, Arhgap10, Arhgef7, Atg9a, Bpgm, Cacna2d4, Cacng7, Calm3, Capn3, Cby1, Ccdc146, Ccdc6,
Ccdc85c, Ccnk, Cdh4, Celsr2, Coq9, Cox11, Cpeb1, Crat, CYP4F22, Dcaf8, Dennd4b, Dhrs7c, Dmac2l, Dnajc27, Dnajc4, Dnmt3a, Dynll2, Efcab6, Egln1, Eml1, Entpd6, Epn1, Faap100, Fabp1, Fam131a,
Fam78a, Fdps, Fgfbp1, Fitm2, Foxo4, Foxo6, Gba2, Ggct, Gpr180, Gpr50, Gtpbp2, H3c13, Hand2, Hapln2, Hjv, Hrh4, Isca1, Kcna7, Kcnb1, Kcng4, Kif1c, Klhl23, Klhl33, Ldha, Lonp1,
Lrrc14b, Lrrc20, Lrrc38, Lrtm1, Lrtm2, Ltap1, Bap1, Map7d1, Mapk8ip1, Mdga1, Mfn2, Mipep, Mkks, Mlc1, Mpp3, Mpst, Mrtfa, Mvb12b, Naa20, Ndufaf4, Ndufaf5, Ndufaf6, Neurl4, Nod1, Nrep,
Ntmt2, Obscn, Ostm1, Pabpc4, Papln, Pdhx, Pdss2, Pgm1, Phkg1, Pitpna, Pkdcc, Pkm, Plcd4, Polr2m, Ppm1n, Prr33, Prss51, Pygm, Pyurf, Rab4a, Rmi2, Rnase12, Rpl3l, Rps6ka2, Rxfp2,
Rxra, Rxrg, Satb1, Scn4b, Sel1l2, Sephs2, Setmar, Slc16a3, Slc25a4, Slc30a9, Slc34a2, Slc37a4, Slc3a1, Slc41a3, Slc5a1, Smco1, Smox, Smyd2, Snph, Snrpn, Speg, Sppl2b, Stab2, Stat5b, Sugp2,
Sun2, Svip, Synpo2, Tab2, Tbc1d9b, Tbkbp1, Tcf21, Tigar, Tlcd3b, Tmcc2, Tmem143, Tmem233, Tmem268, Tmem276, Tmem94, Tpi1, Tpm1, Triobp, Uaca, Ube3b, Ufsp2, Ulk1, Wdtc1, Wfikkn2, Zbtb7b,
Zmiz2, Zswim9

Set: GSE120336 1 V 2 TAMOXIFEN MOUSE
Study: GSE120336
